Gene set: LJP005 BT20 24H-LDN-193189-0.37
Species: Homo sapiens
Database: Enrichr library LINCS L1000 Chem Pert
Set type: genes differentially expressed after treatment with a drug or compound
Resource: https://clue.io/

Up-regulated or higher (29):
- APOBEC3B (apolipoprotein B mRNA editing enzyme catalytic subunit 3B)
- BAG3 (BAG cochaperone 3)
- BHLHE41 (basic helix-loop-helix family member e41)
- BST2 (bone marrow stromal cell antigen 2)
- CA12 (carbonic anhydrase 12)
- CBR3 (carbonyl reductase 3)
- CYP4B1 (cytochrome P450 family 4 subfamily B member 1)
- DTX4 (deltex E3 ubiquitin ligase 4)
- EVI2B (ecotropic viral integration site 2B)
- GDF15 (growth differentiation factor 15)
- GREB1 (growth regulating estrogen receptor binding 1)
- HSPA1A (heat shock protein family A (Hsp70) member 1A)
- ISG15 (ISG15 ubiquitin like modifier)
- LAMP5 (lysosome associated membrane protein 5)
- LAPTM5 (lysosomal protein transmembrane 5)
- LEF1 (lymphoid enhancer binding factor 1)
- MAGED2 (MAGE family member D2)
- MLPH (melanophilin)
- PAN2 (poly(A) specific ribonuclease subunit PAN2)
- PIR (pirin)
- PLIN2 (perilipin 2)
- RAB11FIP1 (RAB11 family interacting protein 1)
- RGCC (regulator of cell cycle)
- RNASE6 (ribonuclease A family member 6)
- RNF144A (ring finger protein 144A)
- SCNN1A (sodium channel epithelial 1 subunit alpha)
- SRGN (serglycin)
- TBX2 (T-box transcription factor 2)
- TRIL (TLR4 interactor with leucine rich repeats)

Down-regulated or lower (34):
- ACLY (ATP citrate lyase)
- AKAP12 (A-kinase anchoring protein 12)
- ANXA3 (annexin A3)
- BIK (BCL2 interacting killer)
- CEACAM1 (CEA cell adhesion molecule 1)
- CNN3 (calponin 3)
- CRISP3 (cysteine rich secretory protein 3)
- CTNNAL1 (catenin alpha like 1)
- CXCL12 (C-X-C motif chemokine ligand 12)
- DSC2 (desmocollin 2)
- EIF5A (eukaryotic translation initiation factor 5A)
- FGFBP1 (fibroblast growth factor binding protein 1)
- HEBP2 (heme binding protein 2)
- IGFBP6 (insulin like growth factor binding protein 6)
- ITGA6 (integrin subunit alpha 6)
- KLK10 (kallikrein related peptidase 10)
- LMO4 (LIM domain only 4)
- LSS (lanosterol synthase)
- NME4 (NME/NM23 nucleoside diphosphate kinase 4)
- OLFM4 (olfactomedin 4)
- PGAM1 (phosphoglycerate mutase 1)
- PLSCR3 (phospholipid scramblase 3)
- POLR2I (RNA polymerase II subunit I)
- RARRES1 (retinoic acid receptor responder 1)
- REG1A (regenerating family member 1 alpha)
- SAMD4A (sterile alpha motif domain containing 4A)
- SCD (stearoyl-CoA desaturase)
- SDC2 (syndecan 2)
- STUB1 (STIP1 homology and U-box containing protein 1)
- TCF7L2 (transcription factor 7 like 2)
- THBS1 (thrombospondin 1)
- TNFRSF11B (TNF receptor superfamily member 11b)
- TPM1 (tropomyosin 1)
- TUBB6 (tubulin beta 6 class V)
